Set: Mswi Smarcb1 Smarcb1-Null Settings GSE124903 6
Species: Homo sapiens
Database: Enrichr library RNAseq Automatic GEO Signatures Human
Study: GSE124903
Set type: genes differentially expressed between conditions of a GEO RNA-seq study

Up-regulated or higher (249):
ABHD14B, AC090283.3, AC145212.1, ACAD11, ACAT1, ADAM9, ADGRE5, ADRB1, AGFG2, AL589743.1, ANGPT1, ANKRD20A9P, ARHGEF28, ATE1, ATF7, B2M, BCDIN3D, BCL3, BHLHE40, BMERB1, BP-21264C1.1, C1D, C1DP1, CABYR, CAMK1D,
CASP7, CCDC8, CCND3, CDIN1, CEBPD, CEMIP, CLIP1, CMTR2, COL3A1, COL5A2, CPNE8, CREM, CRTAC1, CSNK1A1, CTC-575D19.1, CTSL, CYTH3, DBP, DCAF6, DCLK1, DCN, DDX39AP1, DENND4A, DIRAS2, DSPP,
DUXAP8, DUXAP9, EEF1AKMT3, EMILIN1, EMP1, ERO1A, FAXDC2, FOXC1, FOXJ2, FPGT, GBP2, GFY, GMDS, GSG1, GUCA1B, GUCY2F, GYPE, GYS1, HIC1, HLA-DRB1, HOPX, HOXA13, HOXA4, HOXA5, HOXA7,
HOXB13, HOXB4, HOXC10, HOXC12, HOXC4, HOXC5, HOXC6, HOXC8, HOXC9, HOXD9, HPS1, HRCT1, HSD11B1, HSD17B1, HSD17B11, HSPA4L, HTR2B, IFI35, IGFL3, IL26, INTS14, ITGA4, ITIH5, ITPRID2, KCTD18,
KLF9, KLHDC10, KRT10, KRT12, KRT20, KRT222, KRT223P, KRT23, KRT24, KRT25, KRT27, KRT28, KRTAP4-11, KRTAP4-2, KRTAP4-4, KRTAP9-1, LETMD1, LGALS3, LIF, LLNLR-285B5.1, LUM, MBNL1, MCTP2, MEGF11, MR1,
MRPS10, MTMR11, MTUS1, MYH13, MYL12B, MYNN, NBEAP3, NCR3LG1, NDFIP1, NEK9, NFATC2, NFIC, NFIX, NFKB1, NPRL3, NR1D1, NR4A2, NSMCE1, NUDT19, NUPR1, NXT2, OR2S1P, OR7E116P, OSMR, PARP4,
PCDHA9, PDCD7, PDE12, PDE8A, PEG3, PHLDB3, PLD6, PLN, PLP2, PLPP3, PMFBP1, POGLUT3, PPFIBP1, PRAME, PTHLH, RAB32, RAB3IL1, RAD51C, RASL11A, RDH10, RELA, RERG, RIN1, RNF111, RNH1,
RORA, RP11-241F15.1, RP11-241F15.7, RP11-329A14.1, RP5-1028K7.3, RPS4X, RTL9, RUNX3, RWDD2B, RXRB, SEPTIN7P3, SFMBT2, SH2D1A, SH3RF2, SHOX, SLC51B, SLFN11, SMG9, SMIM15, SMIM3, SMOC2, SMOX, SNX18P12, SNX18P13, SNX18P26,
SOCS5, SPARCL1, SPINK2, SPP1, SPTSSA, STXBP3, TAOK2, TBCC, TBX2, TCF21, TEKT4P2, TENM1, TGM2, THAP2, THG1L, THSD4, TMEM117, TMEM131, TMEM87B, TRAC, TRAV38-2DV8, TRAV39, TRAV41, TRAV8-2, TRIM4,
TRIM69, TRUB1, TXLNB, TYK2, USP40, VARS2, VMP1, WHAMM, WNT5A, XPC, ZBTB11, ZBTB38, ZBTB6, ZFAND5, ZIM2, ZNF343, ZNF37A, ZNF41, ZNF471, ZNF492, ZNF583, ZNF667, ZP3, ZSCAN5A

Down-regulated or lower (250):
AASS, ABCD4, ABLIM1, ACP2, ACTB, ACVR2B, ADAMTS3, ADGRV1, ADH5, AGPS, ALDH2, ALDH3A2, ALDH4A1, ALPL, ANO5, ANP32E, AP1S2, ARHGEF11, ARHGEF26, ARID3B, ARPC1A, ATP1A1, ATP1B2, AZIN1, BEX4,
BEX5, BIN1, BRD7, C17orf75, C1orf226, CA8, CACHD1, CCDC14, CCNB1IP1, CECR2, CENPF, CENPU, CENPV, CEP85, CHCHD7, CHML, CHRM3, CLIC4, COL6A3, CPZ, CSDE1, CSRP2, CUX2, CXADR, CXXC5,
CYP27C1, CYYR1, DCBLD2, DDR1, DES, DHTKD1, DLG3, DMAP1, DMC1, DNM1, DNMT3A, DPY19L3, DSC2, DSP, EIF4EBP2, EMC10, ENO2, ENPP4, EPDR1, EXTL2, FADS1, FAM111B, FNBP1L, FOXP1, FRMD4A,
FSCN1, G3BP2, GALNT8, GIGYF1, GJA1, GLDC, GLMP, GNAI2, GRM8, GTF2IP1, GTF2IP4, H3-3A, H3P6, HMGN1, IDH2, IFFO1, IGF1R, IGF2BP1, IKZF4, INPP5F, IPO9, IRS2, ITGA7, JUP, KBTBD8,
KCTD3, KDM1A, KLHL7, KNTC1, LDB2, LIN28B, LINGO1, LMO4, LRRC3B, MAGED4, MAGED4B, MAGEL2, MARCKSL1, MAST4, MBTD1, MEX3A, MFHAS1, MID2, MIDN, MSN, MT-ND2, MT-ND3, MTMR9LP, MTND2P28, MYBL2,
MYCN, MYH10, NASP, NECAB1, NECTIN3, NKTR, NLK, NOS1AP, NPIPA1, NR6A1, NSUN7, NT5DC2, NUDT10, NUDT15, NUP133, NYNRIN, OBSCN, ODAD2, ORC1, OSBPL7, OSBPL9, OXCT1, PARP8, PATZ1, PCSK5,
PCYT1B, PDE4DIP, PDE7A, PDPR, PELI1, PGD, PKD1P5, PLAG1, PLCG1, PLD2, PLEKHO1, PLXND1, PRKD1, PRKD3, PRTFDC1, PRUNE2, PTBP2, RAB3IP, RALGPS2, RBBP4, RBBP7, RBM8A, RBPMS, RERE, RNF220,
RP11-1212A22.1, RRN3P1, RTKN2, SCG5, SECISBP2, SEL1L3, SELENOP, SEPTIN10, SEPTIN9, SKI, SLC13A3, SLC19A2, SLC25A13, SLC44A5, SMARCC1, SMC1A, SNX7, SPARC, SPINK5, SRP9, SRSF10, STOX2, SUMO2, SUSD1, TEAD2,
TENM3, THEM4, TLE1, TMEM167A, TMEM178A, TMEM183A, TMEM25, TMEM50A, TMEM63C, TMEM98, TRAF4, TRIM17, TRIM71, TRIQK, TSPAN11, TSPAN14, TSPAN6, TSTD1, TUBB, UBQLN4P1, UCHL1, UCP2, ULK1, UNG, VANGL2,
VCAN, WDFY2, WDR6, YBX1, YWHAQ, ZNF154, ZNF204P, ZNF320, ZNF334, ZNF354C, ZNF423, ZNF426, ZNF532, ZNF559, ZNF614, ZNF620, ZNF626, ZNF649, ZNF785, ZNF816-ZNF321P, ZNF826P, ZNF853, ZNF90, ZNF93, ZNRF1
